LY-294002-1236
Homo sapiens, Harmonizome dataset CMAP Signatures of Differentially Expressed Genes for Small Molecules

Set type: small molecule perturbation
Association: gene-small molecule associations by differential expression of gene following small molecule perturbation
Measurement: gene expression by microarray

Increased expression (98):
H1-10, MMP1, IKBKB, SULT1B1, P2RX7, CTC1, ZSCAN26, CCNG2, BACH1, ARID1A, TCF7L2, GK, PLSCR4, AURKC, KLF6, HNRNPD, IQSEC2, ENTPD5, MT2A, TMEM63A, WDR19, GRB7, MMP10, H2BC11, EXOC7,
MT1X, TFPI, KCNAB1, SPOCK3, NBR1, YPEL1, EIF1AY, MT1E, ZFHX2, H2AC25, MUTYH, PTPRS, MST1, OR1D2, CD48, HDAC11, IRS2, MT1H, MT1HL1, PIM1, NR4A2, SOD3, H2BC4, DHRS2, AKAP12,
KLHL24, TIMM50, CYP3A5, H2BC8, GNG7, DDR1-DT, CORT, SYN2, ABCA3, PDE4B, SYT2, MYBPC3, MORN1, NKTR, TBC1D8, RNASE4, NFKB2, KIAA0319L, HBP1, BACH2, ZBTB20, ICOSLG, ELF3, DSTYK, ZNF467,
SAT1, H3C8, ZNF862, ITGA2, SARM1, BTRC, KCNS1, TRA2A, MT1F, H3C10, SIX1, SPSB3, CD55, L3MBTL1, H1-6, CHST8, DUSP6, HBEGF, PPARD, H3C2, CEACAM7, RPL10, BCL6

Decreased expression (99):
ADORA2B, ARHGDIB, ARMC6, ARSJ, ATG9A, BIRC3, BYSL, C10orf88, CASP7, CDR2L, CHML, CHST10, CLCN5, COA7, CPEB1, CSK, CYP1A1, CYP27B1, DCLRE1A, DDIT4, DENND1B, DENND4B, DFFB, DIXDC1, EDN1,
EFNA3, FAM50B, FBXL7, FGFBP1, FSD1, FZD3, GBX2, GCNT2, GRAMD1C, GRAMD4, GSR, GTF3C5, HAS2, HK2, HS3ST3A1, HSPA1A, HSPA4L, IFIT1, IFIT5, IL17RB, IL7R, LYPD1, MATN3, METTL1, MFSD11,
MRPL28, MTCL1, NAE1, OGFOD1, OPA3, ORC1, OXTR, P2RY2, PALMD, PHLDA3, PISD, PLAC8, POLR3D, PTGFR, PTRH2, PTX3, RAD51AP1, RHOBTB1, RRP15, RRS1, RUNX1-IT1, SETBP1, SF3A3, SLC1A3, SLC25A13,
SLC25A22, SLC36A1, SOWAHC, SPC25, SPHK1, STEAP1, STIM1, SYNPO, TASOR2, TEDC2, TMEM40, TRIM16, TTC27, TWNK, UBXN8, URB2, VASH2, VPS33A, WDR3, XYLT2, ZBTB48, ZHX2, ZNF143, ZNF408
